# Infigratinib_HepG2/C3A

Organism: Homo sapiens
Source: Harmonizome dataset Tahoe Therapeutics Tahoe 100M Perturbation Atlas
Set type: drug perturbation
Association: gene-drug perturbation associations by differential expression of gene following drug perturbation
Measurement: gene expression by RNA-seq

Infigratinib perturbation in HepG2/C3A cell line (Tahoe Therapeutics)

Increased expression (100):
IGF2, ERRFI1, AKAP12, FN1, DSPP, ENO1, ITGA2, APOB, HSP90B1, GPC3, EHBP1, SERPINE1, SVIL, SPTBN1, DCBLD2, IGFBP1, PLCB1, PEG3, ITGB1, SERPINA3, FNDC3B, SERPINA1, LDHA, TF, ELL2,
NKD1, ATP1B1, CCL20, FAT1, TIMP1, MT2A, SDC4, VCL, PLOD2, RERE, ITGAV, SAMD4A, CANX, ASPH, NPM1, SPATS2L, MAML2, TMEM123, ROBO1, STAT1, HSP90AB1, SLC38A2, LOC112694756, ATXN1, SCD,
PABPC1, NPAS2, FOXP1, EIF3A, PAWR, FAM107B, ROCK2, KLF6, DST, ZNF644, BCL2L1, TRIO, TRIM26, IGF2BP2, EXT1, RPLP0, A2M, HSPA5, PHF3, JMJD1C, AHSG, PTCHD4, GAPDH, EIF2AK2, CP,
KRT8, TPM4, FRMD5, FBF1, AFDN, CFB, CTNNA1, MCL1, SORL1, TM4SF1, DLC1, ACSL3, MYH9, GK, MACF1, YME1L1, CTSB, PGK1, EGR1, RPS24, ERO1A, NEDD9, MKLN1, MDM2, DDX5

Decreased expression (100):
HSPA1A, NDRG1, APOA2, FTL, HMGA1, HSPH1, BAG3, HSPG2, RPL37A, NABP1, POLR2A, SCARB1, EGFR, HSPA1B, PRELID2, HSP90AA1, ABL2, CHST15, FKTN, DTNA, PHF21A, AKAP9, HSPE1, CAMK2N1, AGPAT5,
LAMB3, PRDM2, INTS6, CYB5R3, KDM4B, RPS29, DLGAP3, UGP2, ABCC2, CACYBP, CD55, PDE4D, NOP56, NPC1, ATP9A, LRRC23, SEC24D, PHLPP1, CDC7, TFF1, TMEM165, LAMC1, TXNDC11, DNM2, CPEB3,
IL32, MAP7D2, GULP1, GXYLT1, VRK2, GTF2B, EFNA5, STK32C, COL5A1, GLS2, STPG4, APPBP2, SEC23IP, ZC3H13, RPS6KA2, PDE8A, AHCYL2, NUP98, TENM3, ANKRD27, LIMCH1, ATG14, CEP43, RASAL2, MT1G,
ABHD3, SLC41A2, FTH1, BCL2L11, RPL7A, PPDPF, OXSR1, PPP1R13B, CAMK2D, ZNF782, RALA, CKMT2, IQSEC1, SHOC2, TARS3, SEMA4B, LURAP1L, LINC02798, UBE2R2, RSRP1, EIF5, PGM1, BACE2, LRP5, ERGIC1
